Set: CPC006 CL34 6H-curcumin-48.0
Species: Homo sapiens
Database: Enrichr library LINCS L1000 Chem Pert
Set type: genes differentially expressed after treatment with a drug or compound
Resource: https://clue.io/

Up-regulated or higher (117):
CEP97, SPACA9, CD44, ARL4C, G6PC2, CD207, PTK2B, SH3BP5, HNF4G, HLTF, ZC3H7B, BRD3OS, PRKX, DTL, MNAT1, ASRGL1, UBE2C, CAPN10, ITGB5, IL27RA, ARHGAP33, AHSA1, MAP2K4, DCAF10, CCL17,
ANK2, ANKRD2, NR0B2, CCR9, PTMA, CORO1A, BAP1, HSP90B1, EPB41L1, MTCL1, HHEX, NREP, H2BC8, DPYSL3, PKP3, CIRBP, ADH5, GULP1, POLD4, DICER1, EP300, PHGDH, CNOT8, APOE, ATP6V0A1,
CALM1, CDHR1, B9D2, CLMN, EN1, DPY19L2P2, SLC25A13, AP2S1, CD33, CPNE6, GPC1, PRCP, GNAQ, AVEN, CCDC59, CNTN1, C11orf71, CLN3, C5, SYNGR3, CENPM, PPFIBP2, ASPN, RITA1, ADCY2,
LYRM1, HLF, HSPH1, ARL2BP, AASS, BAX, CAT, PTPN22, KCNJ12, VWA7, SLC27A3, DLEC1, UBQLN2, ANKRD12, IFI44L, CNOT3, ACSBG1, UTP14A, ARHGAP35, CD93, ZNF586, ERLIN1, ERG, HSD17B10, NR0B1,
CCL25, ITGB6, APEH, LAP3, CEP72, CEP104, IGFBP1, ADAM17, CD81, P4HA2, PTPRJ, HNRNPH2, CHD8, CCND2, GLP2R, EPOR, SMC1A

Down-regulated or lower (84):
CHIC2, CAPN6, CDK16, CBFA2T2, COLGALT2, BTBD3, FRZB, ITPK1, ABCA5, ECPAS, CRYZ, IL12A, GRM4, AGGF1, OGDH, SESN1, FGA, BNIP3, TBX19, DTNA, RNF39, LBP, TRAM2, CLCN7, ACSL1,
KLK13, SMYD3, OXA1L, LHX1, C2CD2, ARTN, RB1, NRAS, NUBP2, NAXD, FKBP4, CLDN11, EFHD1, AQP9, SYNRG, NTRK2, B4GALT7, LPGAT1, POU3F2, ITGA8, TEAD3, PGGHG, C6orf62, AFM, GGA2,
MACF1, CTSD, IL25, CCHCR1, CDK5R1, SMNDC1, KLHL35, PAK6, IGHM, NALF2, YRDC, POU4F2, APAF1, HTR3A, ACTL7A, PIK3R3, FTSJ1, ABCA6, PSMD10, DEPDC5, STAT5B, KIAA0319L, LDHC, PPP1R13L, EPB41L1,
ADAMTS7, RABEPK, ALDH7A1, BIRC3, CPOX, GFPT2, ACRV1, HBS1L, TDRD3
